Gene list: CPC017 MCF7 6H-diphenyleneiodonium chloride-10.0
Species: Homo sapiens
Database: Enrichr library LINCS L1000 Chem Pert
Set type: genes differentially expressed after treatment with a drug or compound
Resource: https://clue.io/

Up-regulated or higher (50):
ABCA1, ACAA2, ACSBG1, ADAM17, ADH5, AKR1B1, AMZ2, ANKRA2, ANO1, APOE, AQP1, ARMC1, ATP2A3, BHLHE40, CAPN10, CCDC177, CCNB1, CCR9, CD40, CDC45, CHRNG, CHST10, CYLD, DRD1, EGLN1,
FAH, FAM149B1, FAM163A, FOXC2, GNL3L, H2BC8, HLF, HLTF, HNRNPAB, IL1R1, IL21R, KCNK1, KRT5, MCTP1, MOG, NOSIP, NR1H2, OXA1L, P2RY13, PTK2B, SH3BP5, SOX11, TCERG1, TMEM59L, UBQLN2

Down-regulated or lower (30):
KBTBD11 DMWD ABCA4 EI24 COCH ACTL7A SMNDC1 SERPINA6 CDC14B LPGAT1 EDA CEP104 PAX8 FZD1 NR0B2 APBA1 CNOT6 YIPF1 CHIC2 ANPEP NEMP1 APEH ASAH1 NR0B1 BEX4
ATXN7L1 TLE6 CHRNA5 ENPP1 BTF3P11
